# 24-Diaminophenol-60 mg/kg in Water-Rat-Kidney-1d

Organism: Rattus norvegicus
Source: Enrichr library DrugMatrix
Set type: genes differentially expressed in rat or human cells and tissues after a compound
Resource: https://ntp.niehs.nih.gov/drugmatrix/

Up-regulated or higher (336):
Nploc4, Rad23b, Ezr, Usp5, Cux1-ps1, Macroh2a1, Akr1b15, Etnk1, Cox5a, UGT1A6, Mtmr6, Cfl1, Acta2, Rab11fip5, Atp6ap2, Slc3a2, Dsp, Gstp1, Glmp, Tmem252, Gabarap, Ciapin1, Coa5, Ephx1, Bzw1,
LOC100910973, Btbd2, Vdac3, Snx3, Ppfibp1, Itm2c, Rab6a, Pnp, Cxcl9, Hmgn3, Slc25a3, Tst, Cxcl11, Cd53, Txnip, Hnrnpk, Mpst, Dab2ip, Micos10, Rmnd5a, Ppp2r1b, Tpt1, Ifngr1, Tmbim6, Smpd1,
Lamp1, Wsb2, Ip6k1, Cltc, Gars1, Hnrnpa1, Rpl29, Ccdc47, Snrpel1, Psmc4, Sptbn1, C17h6orf62-ps1, Bckdk, Serp1, Stat3, Pnpla2, Tln1, Bcap31, Kansl2, Rnf10, Arid2, Rhoa, Pdk2, Umod, Stard7,
Vdac2, Anxa5, Slc27a2, Cdv3l1, Folr1, RGD1561181, Ctbp1, Npm1, Eif4g2, Map2k1, G6pc1, Retsat, Atp1b3, Ostf1, Tnfrsf12a, Vim, Sec31a, Comt, Rab11a, Dynll1, Ppp1cc, Gldc, Rps6, Plekhb2, Ldha,
Tomm22, Sumo3, Tpm4, Gstt3, Npc2, Crtap, Ptpn11, Ndel1, Ppp1cb, Nat8f3, C1qc, Nsun2, Eps8, Mgst1, Eif4a1, Gdi2, Tgm2, Itgb1, Pgk1, Slc22a12, Gclm, Csrp1, Usp14, RT1-Da, Ptgr1,
Prps1, Lgals3bp, Tceal9, Stradb, Kdelr1, Clu, Tmed2, Nus1, Epcam, Bex3, Mat2b, Acp5, Tmed10, Gsr, Taldo1, Uso1, Kmt5a, Tagln2, Sod1, LOC100125365, Rpl12, Prdx2, Rraga, Adam15, Akr1a1,
Rpl23, Ndufb10, Ap2m1, Fam120a, Gpat4, Slc38a2, Osbpl9, Lgals3, Srxn1, Ivns1abp, Tmed9, Rps15, Sgta, Hmgn1, Pgam1, Calm2, Nherf1, Hmox1, Usp2, Snx5, Rack1, Ugdh, Sae1, Apoe, Gatm,
Nedd4, Nqo1, Prelid1, Igsf11, Smad4, Myh9, Tubb4b, Atp5po, Herpud1, Mrpl17, Pgrmc1, Cd63, Prr13, Ctsd, Mrfap1, Slc7a7, Fh, Stmn1, Ak3, Tuba1b, Spp1, Vmp1, Lypla2, Plau, Supt16h,
Dstn, Slc4a4, Prkci, Dgkg, Emc3, Rpl6, Ube2f, Ola1, Smad5, Dusp7, Ndufaf8, Fcgr3a, Copa, Rarres2, Kcna2, Mif, Havcr1, Fem1b, Dhrs1, Nr0b2, Pck1, Cyb5a, Furin, Ctss, Hspb6,
Atad1, Hprt1, Srm, Abcc2, Mgp, Pttg1ip, Adss2, Bri3, Litaf, Rps3a, Cd74, Slpi, Rheb, RGD1564906, Nedd4l, Psmc1, Eif3g, Jagn1, Zwint, LOC120102456, Cldn7, G6pd, Canx, Cd48, Ppp2ca,
Rps8, C1qb, Acox1, Selenop, Kctd6, Agrn, Gstm1, Cpt1a, Rpl10a, Psmd11, Minpp1, Abcc4, C1qbp, Ndufa3, Adamtsl4, Gpx2, Prdx1, Fkbp1a, Ppp3r1, Sparc, Sdcbp, Tcp1, Sec11a, Jade1, Col4a1,
Psmc5, Phb2, Tubb5, Adh1c, Akr7a3, Srsf5, Alad, Txn1, Cuta, Slc37a4, Psmd2, Ppp2cb, Psma1, Msh2, Ldhal1, Irf7, Trim28, Psme2, Sypl1, Atp5mc2, Clp1, Slc22a18, Rpl10, Cp, Sf3b2,
Ces1c, Rbm8a, Tns1, Rere, Oxa1l, Cxcl10, Thada, Rnps1, Acaa1b, Atp1b1, Selenbp1, Lrp2, Slc48a1, Emc10, Ndrg1, Slc2a2, Anp32e, Dek, Psmg1, Klc4, Acyp1, Fkbp5, Ctsl, Slc25a33, Cyp2e1,
Col4a5, Psma5, Slc22a5, Ubqln1, Atp5mc3, Dusp3, Cryab, Sulf2, Gpx3, Hnrnpm, Slc25a10

Down-regulated or lower (264):
Aadat, Abhd14a, Acadm, Acadvl, Acat1, Acsl4, Acsm2, Acss2, Acy1, Adora3, Auh, Ahcy, Alas2, Aldh6a1, Amacr, Anapc2, Anpep, Aspa, Atp2b1, Atp5f1a, Atp5f1c, Atp5mc1, Atp6v0b, B3galnt1, Banf1,
Bbs2, Bckdhb, Bend5, Bkgd, Bnip3l, Bola1, Btf3, C18h18orf32, C5h1orf210, Calb1, Calml4, Camk2n1, Capn15, Cbr4, Ccni, Cdc50a, Cdk1, Cdkn1c, Chchd3, Chd1l, Chst10, Churc1, Ciao2a, Cisd1, Cltrn,
Cmbl, Cndp1, Cog2, Cops6, Cops9, Cox14, Cox7a2l, Cox7b, Crb3, Crym, Cryz, Cstb, Cth, Ctsh, Cxcl12, Cxxc5, Cycs, Dao, Dapk1, Dcxr, Ddc, Decr1, Defb1, Dnajc15, Dnpep,
Dpp7, Dram2, Dusp2, Echdc2, Eif5, Ephx2, Erlin1, Espn, Exosc5, Faap24, Fahd2a, Fbln5, Fbxo9, Fmc1, Fmo3, Fth1, Fuom, Fxyd2, Gadd45gip1, Galnt11, Gbe1, Gc, Gchfr, Gclc, Ggh,
Glod5, Glul, Gnmt, Gpm6a, Gpx8, Grhpr, Grpel1, Gsta2, Gucy1b2, H1f0, Haao, Hadh, Hao2, Hbs1l, Hmga2, Hnmt, Hoga1, Hpgd, Hrg, Hspa8, Hspe1, Iah1, Ibsp, Igfbp5, Immt,
Inhbe, Inmt, Ivd, Kgd4, Khk, Kifc1, Krt7, L3hypdh, Lactb2, Lage3, Lamtor2, Ldhd, Lias, LOC103690178, LOC302085, LOC494529, LOC690109, Ltbp4, Macrod1, Map4k3, Marchf6, Marcks, Mccc1, Mgmt, Mmp2,
Mpc1, Mpnd, Mrpl15, Mrpl16, Mrpl32, Mrpl41, Mrpl42, Mrpl43, Mrpl53, Mrps23, Mrps25, Mrps33, Mrps35, Mrps5, Msrb1, Mtmr11, Mxd4, Ncbp1, Ndufa5, Ndufb5, Ndufb8, Ndufv2, Nfe2l2, Nit1, Nit2,
Nlgn2, Nme2, Nptxr, Nrep, Oplah, Osgin1, Pacc1, Pah, Park7, Pdcd6ip, Pecr, Pfdn5, Pgcka1, Pklr, Polr2i, Pop5, Popdc2, Ppp4r3a, Prph, Prpsap2, Psat1, Psma4, Psmb4, Psph, Pth,
PTHR1, Pxmp2, Rab29, Rbbp7, Rbis, Rida, Rnaset2, Rnls, Rpl32, Rpl35a, Rps11, Rps17, Rps20, Samm50, Sar1b, Sat2, Scn4a, Scnm1, Scoc, Scp2, Sdhb, Selenof, Selenoh, Serf2, Sert1,
Slc22a1, Slc22a2, Slc25a30, Slc2a5, Slc35b3, Slc3a1, Slc6a18, Slc7a12, Slco1a1, Slco1a8, Sostdc1, Spp2, St3gal6, Stt3b, Sult1c2a, Tacr1, Tagln, Tbca, Tff3, Tgoln2, Thnsl2, Timm10, Tmem14c, Tmem183a, Tmem223,
Tmem256, Tmlhe, Trappc2, Ttc1, Ubl3, Uqcc2, Uqcrc2, Uqcrh, Vegfa, Vps29, Vps51, Washc3, Yipf1, Zfand6
